Silenced gene: ZNF337
Species: Homo sapiens
Database: CM4AI KOLF21J CRISPRi Gene Perturbation Atlas, Harmonizome

Up-regulated genes (249):
MAGIX, TCF15, PROX2, OOSP3, CRHBP, OR2B6, SPMAP1, CDK12, SLC26A9, ANKRD7, KNG1, TMEM132B, GRIN2A, NAP1L4, CDSN, F5, COQ3, LILRB5, ABHD10, SERTM1, SIX3, LCN12, OXGR1, TSPO2, CTAGE15,
MT2A, BRINP3, TBX22, PKNOX1, MYH1, SMIM45, HP, CLRN1, GPR50, GALNS, ADH1A, FOXJ2, GRP, OCM, CAV3, DDAH1, NLRP14, HLA-DQB2, GOLGA6A, ZMYND10, KY, CCDC166, POMZP3, FABP12, ERMN,
IGFLR1, IFIH1, ROPN1L, LIPF, SLC36A3, ADIRF, KCNC2, HCST, VPS35, TMEM11, RHOXF2, PDE6C, GBP6, ANKRD26, DDX55, CLCN1, FUT6, MUC19, KRTAP5-11, SPICE1, SST, ODAM, FBXO39, MYOZ2, HTR3D,
DHH, ITGAX, KLF9, EBPL, YIPF7, CD96, TRPM5, TAS2R10, PLA1A, EIF3A, MRPS30, ZNF784, TMEM260, CPHXL2, CMPK1, SERPINB2, TTC29, RIC8B, CELA1, IRF5, EIF3CL, PROZ, C1orf115, ASB12, PIAS3,
ECSIT, TBX10, LURAP1L, ZNF467, GADL1, MYF6, PRRT1B, RAB27B, WFDC11, CLK3, NMRK1, TM4SF1, C12orf57, CTNNA2, AKR7A3, GARIN6, PRL, GOLGA6B, CATSPER3, NAPSA, GOLGA8R, SPMIP9, CFAP54, CD274, SLC25A36,
ZNF91, FBXW5, UCP3, TRUB2, CSNK2A3, LOC128125816, DNASE1L2, CCL5, RARRES1, KLHL41, COX6A2, TMEM132A, CCDC197, CILP, AGXT2, GUCA1C, LYL1, CATSPERZ, DCDC2B, MYO1A, TUBA4B, TSSC4, PTH1R, PRDX5, RELT,
ADGRG1, HNRNPA1L3, COIL, FAM237B, ITGAD, KLF2, SP5, EBF2, TCAF2, CD8A, CDKAL1, MRPL51, COPZ2, VCX3A, SH2D1B, WNT16, SLC38A8, SAA4, OR14A16, TNFRSF13B, PROKR1, MR1, RUNX3, MAP3K19, IL9R,
SLC17A7, CEBPE, HAUS3, OR8D4, OR9Q1, TBC1D19, SLC2A2, DLK2, CALHM3, AKR1B10, PSD2, PRDM13, OR51M1, TOMM22, LRRK2, POSTN, REEP5, SLC7A4, SPINK14, B4GALNT2, LORICRIN, EMX1, HNF1B, ANKRD40CL, ZNF236,
TSSK4, BEST3, ANGPTL8, ABCC12, PNLIPRP1, POGZ, NOTCH3, SLC25A16, KCNK9, IFT172, TCP11, TAS2R50, SIX2, RGS8, CSTF3, GSC2, SNCG, NKX6-2, NUTM2G, LYPD5, TMEM184A, SPP1, HMGCLL1, GHRH, RHOJ,
CHRNA10, KCNQ3, WFDC8, GRM6, NWD2, USP26, GPR132, C2orf68, KCNV1, LMOD3, TMEM86B, APOBEC4, PAPOLA, TMEM47, TMEM62, KLK2, C20orf144, CD8B2, BAIAP3, CLDN14, RBFOX1, MS4A6E, BMP5, C8orf48
